Gene list: HIVEP2
Species: Homo sapiens
Database: Harmonizome dataset LINCS L1000 CMAP CRISPR Knockout Consensus Signatures
Description: human immunodeficiency virus type I enhancer binding protein 2. This gene encodes a member of a family of closely related, large, zinc finger-containing transcription factors. The encoded protein regulates transcription by binding to regulatory regions of various cellular and viral genes that maybe involved in growth, development and metastasis. The protein contains the ZAS domain comprised of two widely separated regions of zinc finger motifs, a stretch of highly acidic amino acids and a serine/threonine-rich sequence. [provided by RefSeq, Nov 2012] (NCBI Entrez Gene Database, 3097)
Link: https://ncbi.nlm.nih.gov/gene/3097
Set type: gene perturbation
Association: gene-gene associations by differential expression of gene A following perturbation of gene B
Measurement: gene expression by L1000 assay

Increased expression (249):
CHAC1, KRT14, KRT17, ASNS, S100A2, CADM1, TRIM29, STC2, AQP3, HSPA6, TACSTD2, SERPINB2, MET, KLK11, TUFT1, EMP1, TM4SF1, H2BC5, KRT5, PERP, HSPA1A, KLK10, S100A10, PPL, GPNMB,
INHBB, SH3BP4, ASS1, CD55, IL1RN, H2BC12, H2AC6, SLC38A1, RGCC, SPRR2B, SGK1, PLK2, DDIT3, RAB11FIP1, KRT6A, RTN2, TAGLN, DNAJB2, SULT1C2, HSPB8, ZNF395, DNAJA3, SLPI, KRT6B, ATF3,
DHRS2, WARS1, CSTA, YBX3, DYNLL1, AMOTL2, CNTN1, HOPX, CRCT1, STK39, KRT7, TIMP3, ECM1, SPRR1B, SQSTM1, PLAAT3, EZR, CDKN1A, CSRP2, IGF2BP3, KRT16, TPSAB1, PAN2, TGM1, KRT23,
NPEPL1, FABP7, DEFB1, SCD, P3H2, WWC1, SCEL, SPATS2L, NEAT1, FOLR1, SLC6A14, CLEC2B, LYPD3, MYO1B, SPRED2, GPRC5A, CPE, SPRR1A, PPP1R3C, RNF128, NUPR1, TUBA4A, RASGRP3, ADM, BIK,
TNFRSF12A, PTK2, ZBED2, ATP6V1D, FN1, PPP1R15A, GADD45A, HERPUD1, IER5, ZNF83, MOSPD1, MBOAT7, TP63, SUPV3L1, NCALD, SDC4, RND3, HMOX1, CLCN4, SHMT2, ADIRF, EGFL6, PLD3, GADD45B, POLR2D,
PLS3, NUAK1, SOWAHC, SPRR3, AKR1C2, LY96, FGFR1, COXFA4L2, PEG10, SWAP70, HK2, CCNA2, SLC6A3, SLC31A2, SLCO4A1, CCNG2, STAM, DKK1, NPC1, SLC38A2, RELB, LGALS3, TNFSF10, SARS1, KLK5,
SH3GLB1, LIF, H1-2, NIBAN1, QSOX1, SPATA20, DRAM1, MAPK1IP1L, RRAGC, CRYAB, MXRA7, OLFML2A, SIRPA, C1S, COMP, KCNJ15, VASH1, PI3, MUC1, ATP6V1E1, ARHGAP29, COPS7A, CYP4B1, BCAT1, TIMP1,
CXCL8, CYB5R1, CASP2, SH3GLB2, YTHDF1, MAP1LC3B, CALML3, PDLIM1, RFTN1, SERPINB5, PKP1, IFRD1, CEMIP, CXCL13, EPHA2, MTCL1, SOD2, CA2, INPP1, BCAT2, RALB, OSBPL2, SIK1, GUSBP3, SDCBP,
RHOBTB3, HMGCS1, CITED2, CARMIL1, PILRB, AZGP1, PLAU, THBS2, PDZK1IP1, CAPN3, CREB3L2, CAPG, ELL2, DHCR24, CCL17, EPS8L2, OSBPL3, LBH, GNAS, SECISBP2L, SNX3, ADO, BASP1, SERPING1, KLHL24,
RBM34, CEBPB, GTF2B, FXYD2, ANXA4, SLC2A6, CRNN, BICC1, SFN, DUSP5, AMDHD2, RRAGD, TAX1BP3, MMP7, SMYD3, STX3, RHCG, PARP6, AKAP8L, AKR1C1, TSPO, DNAJA1, BNIP3, CFB

Decreased expression (250):
BMP4, SFRP1, OLFM4, SSBP2, CXCL12, TFF1, PBX1, FABP1, SRC, ESR1, PTCH1, NUCKS1, NR2F2, PCP4, RTN1, SERPINB9, FCGBP, IGFBP2, KRT20, PIK3R1, BCHE, WT1, NAT1, NTS, LRIG1,
NELL2, TMEM47, SORL1, LGALS13, LMNB1, CDH17, ADAMDEC1, SELL, SELENBP1, CDC20, SRPX, MGP, CLCA1, PLN, STEAP1, PLP1, LYZ, SLC26A2, NLGN4X, GPR183, CSGALNACT1, NES, HOXB2, SLC4A4, NEK2,
EPCAM, DEFA5, CHRDL1, WDR7, CPT1A, MLF1, ACOX2, GPA33, GINS2, CALML4, ABCG2, C7, NR3C2, MAP2K6, GPM6B, LSM7, ANP32E, CDKN1B, LIG1, UGT2B17, TMEM255A, PCK1, PLSCR4, IDH2, HEPH,
KANK2, LY75, XPO7, AKAP7, BCL11B, KRCC1, SLC39A8, PDZRN4, RESF1, TFDP1, SCG5, PUF60, IQGAP2, THAP11, RMI1, ISYNA1, CENPF, MYH10, PXMP2, GUCY1A1, SORBS1, EPHB2, NANOG, ADH1C, HERC5,
NPY1R, CRABP1, KIF20A, MTMR11, LEFTY1, DLGAP5, DEFA6, SMTN, SMC1A, ZNF423, ZNF274, KCNMB1, TGFBR3, OLFM1, RPS6KA1, BIRC5, H2AX, IFRD2, PSD3, IL15, XK, PDLIM3, TNC, ASF1B, PCGF2,
CTSC, NDN, LAGE3, STUB1, MYO5C, MICU2, SERINC5, FERMT1, PDGFRA, EPHX2, PLOD2, CEACAM5, PSIP1, TOX3, CRYM, GLOD4, DES, KIF15, TMEM38B, SYBU, SUV39H1, GIPC2, ARID4A, SEC23A, TCF7,
TRIM14, TRIP13, DHRS3, PTGIS, TIMP4, HMMR, ATP1A1, SI, CNN1, FAM171A1, METRN, PTDSS1, PRKACB, HYOU1, TRMT5, GNA14, DCHS1, ITGA4, AZF1, RNF144A, CD93, RAPSN, MATN2, UGT2B15, GAS1,
PBK, RPP38, PRKCB, EYA1, SVIL, PDE8B, DHFR, MYH11, POGLUT1, OSR2, CLEC11A, MPPED2, CYP1B1, ID4, THYN1, ZG16, ADH1B, GPRASP1, PACSIN3, NUDT11, TDO2, HMGN5, PRMT2, PIR, ERAP1,
SULT1B1, SLC44A4, PRPF19, ICMT, SAMSN1, MUC2, LIPT1, HOXC6, DEK, SLIT2, HBB, SMC2, IL7R, GINS3, SULT1A1, PLAT, PRMT1, SDC2, SNTB2, SEPHS1, PIMREG, MYB, ARHGAP6, DCXR, HPF1,
SIVA1, SLC26A3, HMBS, TADA2A, BCLAF1, SLC22A4, REG3A, B4GALT6, FBXO11, MDK, MERTK, CADPS2, CENPX, CPQ, IKBKE, CERS6, SRSF3, DPY19L4, OIP5, HNRNPAB, DGLUCY, CPS1, BMP6, TSPYL5, NR2F1
